Gene set: Genes Changed Upon DOC Treatment In HdhQ111 Striatal Cells GSE98739
Species: Mus musculus
Database: Enrichr library HDSigDB Mouse 2021
Study: GSE98739
Set type: gene signatures collected for Huntington's disease research
Resource: https://www.hdinhd.org/

Genes (555):
Aatk, Abca1, Abcg1, Acacb, Acad12, Acat2, Acta2, Actg1, Acvr1b, Adam8, Adamts1, Adgre5, Adgrg1, Adgrg6, Adgrl2, Adm, Aff3, Afg2a, Agap2, Agbl5, Ago4, Agtr2, Ahr, Ajm1, Alcam,
Aldh1l2, Alg5, Amot, Angpt1, Angptl4, Ankrd24, Ano1, Anxa5, Aopep, Ap1g2, Apc2, Apex1, Apln, Aplp1, Apod, Aqp1, Arc, Arhgap18, Arhgap27, Arhgap28, Arid5a, Arrdc1, Arrdc4, Asah2, Asns,
Aspn, Asrgl1, Ass1, Atf3, Atf5, Atp1b1, Atp2a3, Atp2b4, Aurka, Axin2, B3gnt9, Bcl3, Bdnf, Bid, Bmyc, Btg1, Bud31, C1qtnf3, C3, Cacnb2, Calr, Camk2a, Camta2, Capn5, Cav1,
Cavin4, Cbx7, Ccar1, Ccdc136, Ccdc82, Ccdc9b, Ccl2, Ccl7, Ccn2, Ccn3, Ccn5, Ccnb1, Ccnd1, Ccni, Cd34, Cd44, Cd74, Cdc20, Cdc42ep3, Cdh11, Cdh17, Cdk18, Cdk7, Cdsn, Cebpd,
Cemip, Cenpl, Cenpq, Cep131, Cep170b, Cfap300, Cgn, Chd5, Chst7, Cldn19, Cmpk2, Cmtr2, Cnksr1, Cnnm1, Col11a1, Col12a1, Col3a1, Col6a2, Col8a1, Colec12, Coq10b, Coro6, Cp, Cplane1, Cryab,
Cxcl10, Cxcl12, Cxcl3, Cyp26b1, Cyp46a1, Dab2, Dagla, Dap, Dbi, Dclk2, Dcn, Dhcr24, Dhrs3, Dhrs9, Dip2a, Dkc1, Dlg3, Dlg4, Dmxl2, Dnaja1, Dnajb9, Dnajc25, Dnmt3a, Dock6, Dpp7,
Dpt, Dtx3, Dusp6, Dysf, Ect2, Edil3, Efna5, Efnb2, Egr1, Egr2, Egr3, Elovl6, Emp1, Enpep, Enpp2, Enpp5, Eny2, Eps8, Erbb3, Ereg, Etv4, Etv5, Exoc6, Fabp5, Fam131a,
Fam161a, Fam180a, Fam234b, Fastkd5, Fblim1, Fbln5, Fbn2, Fdft1, Fdps, Fen1, Fgf18, Fgf7, Fhl2, Fignl2, Firre, Fjx1, Fkbp7, Flnc, Flrt2, Flt4, Fmod, Fos, Fosl1, Fst, Fzd1,
Gab2, Gabbr1, Galnt15, Gas2, Gask1b, Gbp2b, Gcnt4, Gem, Glt8d2, Gmppb, Gnl3, Golga4, Golt1b, Gpc3, Gpc4, Gpc6, Gper1, Gpr162, Gpx1, Gramd1a, Gramd1b, Has2, Hbegf, Hdac11, Hectd4,
Heg1, Hes1, Hivep1, Hk2, Hlf, Hmcn1, Hmga2, Hmgb1, Hmgcr, Hmgcs1, Hnrnpdl, Hopx, Hoxc13, Hs6st2, Hsd17b12, Hsd17b7, Hspa1b, Hsph1, Id2, Idh1, Idi1-ps1, Idua, Ier2, Ier3, Ifi44,
Ifit1bl1, Ifit2, Ifit3, Ifnlr1, Ifrd1, Ift172, Igdcc4, Igfbp7, Ikbke, Il1rl1, Il1rn, Insig1, Irs1, Isg15, Ism1, Itga10, Itga3, Itga6, Itgb3, Itgbl1, Itpr2, Jak3, Junb, Kcnj2, Kcnq1ot1,
Kdsr, Kif20a, Kif21a, Kif21b, Kif23, Kif2c, Kifc2, Klc2, Klf10, Kpna2, Lama5, Laptm4b, Lbh, Ldb3, Letmd1, Lipg, Lmcd1, Lmf1, Lpar4, Lpp, Lrrc61, Lss, Lurap1l, Man2c1, Mapk8ip3,
Marcks, Mertk, Mest, Mgp, Mib2, Mme, Mocos, Mogat2, Mphosph10, Mrgprf, Mrps6, Msmo1, Mtap, Mvd, Mvk, Mx2, Mycbp2, Myh14, Myl9, Myo7a, Nacad, Nadk2, Ndnf, Neat1, Neil1,
Neto2, Nexn, Nf1, Nfkbiz, Nhsl2, Nid1, Nin, Nip7, Nipal1, Nol8, Notch3, Notch4, Notum, Nrbp2, Nrg1, Nrp2, Nsdhl, Ntn1, Ntn4, Nup210, Nupr1, Nyap1, Oas3, Ogn, Ogt,
Omd, Osr2, P3h2, Pabpc1, Pabpc4, Pacs1, Pamr1, Pan2, Parp9, Parvb, Pcdh18, Pck2, Pcolce, Pcolce2, Pde1a, Pde5a, Pdgfrl, Pdp1, Peg10, Per3, Pgap6, Phyh, Piezo2, Pik3cd, Pimreg,
Pitpnm1, Pitpnm2, Pkd1, Pkn1, Pkn3, Pkp3, Plat, Pld1, Plekhg4, Plekhn1, Plk1, Plppr2, Pls1, Plxnd1, Pmm1, Pno1, Pnpt1, Polr2l, Pou6f1, Ppbp, Ppl, Ppm1e, Ppm1j, Ppp1r26, Ppp6r2,
Prg4, Primpol, Prkg2, Prpf40b, Prrx1, Prrx2, Prss35, Prune2, Ptgs2, Ptn, Ptprd, Ptx3, Pxylp1, Pycr1, R3hdm2, Rab32, Rab5a, Rab6b, Rab7b, Ranbp3l, Rasa4, Rasl12, Rassf2, Rbpj, Rdh10,
Rdh11, Rftn2, Rgl3, Rnd3, Rnf207, Ropn1l, Rph3al, Rrs1, Rtp4, S100a10, S100a4, Samd14, Samd9l, Sap18, Sat1, Sbf2, Sc5d, Scube3, Sdc2, Sdc4, Selenos, Sema3b, Sema3c, Sema3e, Sema4d,
Sema4f, Sema4g, Sesn1, Sfi1, Sfmbt2, Sfrp2, Sgk1, Sh3kbp1, Sh3tc1, Shmt1, Slc10a3, Slc12a5, Slc1a2, Slc1a3, Slc20a1, Slc22a23, Slc25a30, Slc38a4, Slc4a3, Slc5a3, Slc68a1, Slc9a5, Slco3a1, Slit2, Smim1,
Smoc2, Snhg11, Snhg7, Sod3, Sord, Sorl1, Sox9, Spaca6, Speg, Spon2, Spp1, Sprr1a, Spry1, Sqle, Sqor, Srpx2, St3gal6, Stac2, Stbd1, Steap1, Strbp, Svep1, Svil, Sybu, Syngap1,
Syngr1, Sytl1, Tbc1d16, Tceal8, Tgfb1i1, Tgm2, Thbs1, Thbs3, Tlcd1, Tlr2, Tm4sf1, Tm7sf2, Tmcc2, Tmed5, Tmem106c, Tmem245, Tmem25, Tmem8b, Tmem97, Tmie, Tnc, Tnfaip6, Tnfrsf12a, Tnfrsf19, Trib2,
Trib3, Trim7, Tspan6, Tsr1, Ttc12, Txnip, Txnrd2, Uckl1, Ufm1, Ulk2, Unc5c, Usp18, Vamp1, Vamp2, Vegfa, Vegfd, Vgll3, Vill, Vldlr, Vps13a, Vps13c, Vsir, Xdh, Xist, Zbtb18,
Zbtb37, Zbtb4, Zc3h6, Zdhhc1, Zfr2
